# Mevalonic-Acid

Organism: Homo sapiens
Source: Enrichr library LINCS L1000 Chem Pert Consensus Sigs
Set type: genes differentially expressed after treatment with a drug or compound
Resource: https://maayanlab.cloud/sigcom-lincs/#/Download

Up-regulated or higher (240):
CD38, ZBTB18, GNPTAB, GREB1, RET, NRCAM, TNNC1, THSD7A, RAD21, TSPYL1, EAF2, CA2, SMC1A, SYT1, TBC1D10B, JAK1, ISOC2, EGR2, PIK3C2B, DDX11, PCP4, PRAME, ISL1, TIMM9, FABP5,
TARP, MNS1, PUF60, S100P, ENOPH1, TFF1, PLCL1, SPATA20, PRKAR1A, TMC6, PITPNC1, KIT, STAR, NID2, TUBB, TBC1D31, CIAO3, BHLHE41, MAGEA6, PPP1R16B, RGS3, LRBA, DLD, UBE2E3, ITGAE,
CLDN10, TOX, PIEZO2, NT5DC2, ZDHHC11, MYBPC1, CHL1, MAGEA3, CD177, PEX2, ARPP19, BCLAF1, RAI14, WDTC1, MCOLN1, VPS28, DTNA, BAALC, LTF, RAB40B, AP2B1, KLK11, PRKDC, PENK, RAD23B,
UBE2E1, AP1S1, AMD1, DNAJC7, LAMA4, BASP1, NPM3, NPAS2, PRMT1, MSLN, MLF1, NR2F2, MSMB, MYO5A, SRGN, EXO1, SLC44A4, UBE2J1, DLK1, CHI3L2, MAP3K5, RALGDS, HOXB13, CSGALNACT1, SCGB1A1,
WBP11, TRH, COPS7A, NBL1, MAP7, ASCL1, TPPP3, LPCAT1, WDR7, WFDC1, E2F2, ANXA6, SHC1, DYNC1H1, PKIA, RRM2, TAF15, TPM2, TBL1X, SFRP4, EGR1, COTL1, HOXC6, KLK2, GPR37,
HDAC1, CAPZB, SYT17, SCD5, DPYSL3, MAPT, CTNNA2, SERPINE2, HEATR1, NUDT11, CENPU, POLE2, FIS1, PRPF4, NDN, GNAS, PLPP2, ARMCX3, LXN, PMP2, CIT, IQCK, CXCL12, ABHD10, FBXO21,
ADCY1, KLK10, FHOD1, RAD51C, COL21A1, PCSK1, OSR2, CTSH, HOPX, TAOK3, TPGS2, GNAO1, PAQR6, PLEKHA5, CDK5R1, P2RX5, CCP110, CEMIP, NEFH, GHR, SMYD3, AKR7A2, HMG20B, NPY, ALDH1A2,
FKBP10, PRPF8, CDC25B, SRPK2, CDK2AP1, PTGDS, LMNB1, SLC47A1, TSPYL5, TGM2, NR2F1, PTP4A2, ADSL, ARHGAP32, BTBD1, PPP3CA, USP48, PARM1, CYC1, CCNB2, RASA1, RAB5C, RGS1, SLC25A14, ATP8A1,
BMP7, MARCKSL1, CD200, NCOR2, RASGRP3, EEF1A2, PCDH9, SYNGR3, NUP85, ISCU, EEF1D, MACF1, P3H2, ST6GALNAC2, STUB1, RAN, OPN3, NLGN4X, DEPTOR, SPINK2, MAGEB2, JUNB, COCH, HEY1, TMEM255A,
UBA1, DEXI, MAP2K6, ACTA2, PON2, KCNN2, METRN, EFR3A, EPHA3, PTEN, AP2M1, IPO13, CXCL5, SORL1, ELOVL2

Down-regulated or lower (248):
TRIM22, RPS4Y1, TNFSF14, PXDC1, S100A9, IL6R, GZMB, ZG16, APOH, ATF3, ADK, CLC, CDC20, CHI3L1, HNMT, ANXA2, SLC38A4, IRF7, TNFRSF1B, ACSL4, TTR, HIC2, PKP2, TFAM, HSPA13,
GATA6, TUBB6, EFHD1, TNFSF10, APOB, MAP3K8, BLVRB, FAM117A, MT1H, S100A2, HBD, ZNF22, STX3, DNAJB4, CHIC2, MTTP, KLK5, GPX3, CXCL10, INTS6, IL15RA, ALOX5, CLTA, KRT14, TESK1,
CXCL11, DPM1, IFI27, STK26, C9, NFATC3, DEFB1, BPHL, AMBP, DIPK1A, HEPH, HPRT1, SPINK1, MT1HL1, LST1, UBE2C, PLIN2, CREB3, CRP, AQP9, MT1X, CD36, TNFRSF25, SPART, GLS,
SULT2A1, TSPAN13, KCTD12, B4GALT5, DSP, ALB, CD9, IDI1, SOWAHC, TMEM47, BTG3, FCGRT, RAB20, SERPINB2, AFP, MRPS16, VTCN1, ID4, MFAP5, MYC, CASP1, CRYAB, GLUD1, VPS72, KCTD14,
PROM1, NDUFB6, KMO, SFRP1, GNE, DFFB, HMOX1, MT1E, BCHE, APOA2, FMOD, PLIN1, COBLL1, HK2, UPP1, CST7, SCGB2A2, RECK, FCER1G, IL1RN, ACAT2, S100A14, P2RY14, GSTT1, NFKBIB,
TGIF1, CYP3A4, KRT5, CD44, HSPA6, NAV2, GTPBP8, GPX2, PPP1R15A, CXCL14, TXNDC9, SERPINA7, ADH1C, CRIM1, GCH1, MT1F, DNAJB9, FABP1, F2RL1, PCK1, MKNK1, PRKCD, P4HA1, ANG, MFAP4,
MT2A, CXADR, OSTM1, CEACAM1, RIN2, IFI44L, GALNT6, PFKL, MT1G, VNN1, COL11A1, MDK, SSR4, CYP1A1, TF, CIDEC, GRN, CEMIP2, APOA1, CTSV, FCGBP, PIK3CD, CCL4, SERPINA1, TCF4,
CYBB, EIF1AY, SLC38A1, AK4, DFFA, APOC3, MOSPD1, PGAM1, GGH, AHSG, EDN1, ACTN1, CTNND1, KDM5D, F2R, HSPA2, LBH, XBP1, CES1, LEPROT, CNN3, ADIPOQ, DDX3Y, IRF8, PIM1,
CDC14B, SYBU, GPX1, KANK1, MXI1, FABP4, CYP2C8, SLC16A1, CCL20, CRYBG3, MAFB, PLBD1, OASL, AP1S2, RBP4, MRPL18, MBL2, KRT18, CTSC, TIMP2, CITED2, ADH1B, ALAS2, DIO1, JMJD6,
PPP2R1B, IFIT3, JRKL, IFITM1, PPOX, SKP1, TLR4, PPIC, KRT23, ZNF395, PLOD2, CSRP2, AMOTL2, MX2, ETV1, POSTN, ASXL2, ANKRD12, AMIGO2, EIF5, CYP3A7, SORBS1, IFIT2
